# AD-33-YW85_1uM

Organism: Homo sapiens
Source: Harmonizome dataset NIBR DRUG-seq U2OS MoA Box Gene Expression Profiles
Set type: drug perturbation
Association: gene-drug perturbation associations by differential expression of gene following drug perturbation
Measurement: gene expression by RNA-seq

Dose=1uM, (3-Aminopropyl)(n-butyl)phosphinic acid (Novartis, 130021)

Increased expression (11):
PDIA4, FKBP1A, RPS16, SERP1, ATP5MC1, CSNK2B, TPI1, FUOM, CDC20, VAPA, ABHD14B

Decreased expression (10):
AFAP1L1 SRPRA CIC FOSL2 MLLT10 BHLHE40 ZNF706 ACO1 NOG RPRD2

Link: https://pubchem.ncbi.nlm.nih.gov/compound/130021
